Organism: Homo sapiens
Source: Enrichr library LINCS L1000 Chem Pert
Set type: genes differentially expressed after treatment with a drug or compound
Resource: https://clue.io/

Up-regulated or higher (39):
- AKAP7 (A-kinase anchoring protein 7)
- AKR1C3 (aldo-keto reductase family 1 member C3)
- ANGPT1 (angiopoietin 1)
- APLP2 (amyloid beta precursor like protein 2)
- APOD (apolipoprotein D)
- BASP1 (brain abundant membrane attached signal protein 1)
- BDH1 (3-hydroxybutyrate dehydrogenase 1)
- CD58 (CD58 molecule)
- CDH18 (cadherin 18)
- COMT (catechol-O-methyltransferase)
- CP (ceruloplasmin)
- DNAJC6 (DnaJ heat shock protein family (Hsp40) member C6)
- FOLR1 (folate receptor alpha)
- GNAS (GNAS complex locus)
- HLA-DRA (major histocompatibility complex, class II, DR alpha)
- HOXB6 (homeobox B6)
- KCNE4 (potassium voltage-gated channel subfamily E regulatory subunit 4)
- LGALS2 (galectin 2)
- LGALS3BP (galectin 3 binding protein)
- PCOLCE (procollagen C-endopeptidase enhancer)
- PLCB4 (phospholipase C beta 4)
- PLD3 (phospholipase D family member 3)
- PPA1 (inorganic pyrophosphatase 1)
- PROM1 (prominin 1)
- SERPINB2 (serpin family B member 2)
- SH3BP5 (SH3 domain binding protein 5)
- SLC15A2 (solute carrier family 15 member 2)
- SMPDL3A (sphingomyelin phosphodiesterase acid like 3A)
- SPATA20 (spermatogenesis associated 20)
- SPINK2 (serine peptidase inhibitor Kazal type 2)
- STUB1 (STIP1 homology and U-box containing protein 1)
- SYNGR3 (synaptogyrin 3)
- TCTA (T cell leukemia translocation altered)
- TLE4 (TLE family member 4, transcriptional corepressor)
- TSKU (tsukushi, small leucine rich proteoglycan)
- TWIST1 (twist family bHLH transcription factor 1)
- TXNIP (thioredoxin interacting protein)
- VGLL3 (vestigial like family member 3)
- VNN1 (vanin 1)

Down-regulated or lower (28):
- LTB (lymphotoxin beta)
- ITGB1BP1 (integrin subunit beta 1 binding protein 1)
- STEAP1 (STEAP family member 1)
- RBP1 (retinol binding protein 1)
- HTRA1 (HtrA serine peptidase 1)
- EMP3 (epithelial membrane protein 3 (MAM blood group))
- SULF1 (sulfatase 1)
- CCND2 (cyclin D2)
- KRT19 (keratin 19)
- THBS4 (thrombospondin 4)
- EPCAM (epithelial cell adhesion molecule)
- RARRES2 (retinoic acid receptor responder 2)
- IL7R (interleukin 7 receptor)
- CAV1 (caveolin 1)
- ROBO1 (roundabout guidance receptor 1)
- CPA3 (carboxypeptidase A3)
- CSRP2 (cysteine and glycine rich protein 2)
- INAVA (innate immunity activator)
- AEBP1 (AE binding protein 1)
- NEBL (nebulette)
- TARP (TCR gamma alternate reading frame protein)
- ELANE (elastase, neutrophil expressed)
- AKAP12 (A-kinase anchoring protein 12)
- FSCN1 (fascin actin-bundling protein 1)
- ANXA6 (annexin A6)
- ATP2B1 (ATPase plasma membrane Ca2+ transporting 1)
- IGL (immunoglobulin lambda locus)
- FERMT1 (FERM domain containing kindlin 1)

Gene set: LJP007 PC3 24H-idelalisib-10
